CPC006 HA1E 6H-akt inhibitor iv-10.0
Homo sapiens, Enrichr library LINCS L1000 Chem Pert

Set type: genes differentially expressed after treatment with a drug or compound
Resource: https://clue.io/

Up-regulated or higher (82):
- AASS (aminoadipate-semialdehyde synthase)
- ABCA4 (ATP binding cassette subfamily A member 4)
- ADH5 (alcohol dehydrogenase 5 (class III), chi polypeptide)
- ANKRD2 (ankyrin repeat domain 2)
- AURKA (aurora kinase A)
- BCL10 (BCL10 immune signaling adaptor)
- BSPRY (B-box and SPRY domain containing)
- CALU (calumenin)
- CASP1 (caspase 1)
- CCND2 (cyclin D2)
- CD44 (CD44 molecule (IN blood group))
- CEP104 (centrosomal protein 104)
- CLCNKB (chloride voltage-gated channel Kb)
- CLIP1 (CAP-Gly domain containing linker protein 1)
- DICER1 (dicer 1, ribonuclease III)
- DLEC1 (DLEC1 cilia and flagella associated protein)
- DNAH6 (dynein axonemal heavy chain 6)
- DPF2 (double PHD fingers 2)
- DSN1 (DSN1 component of MIS12 kinetochore complex)
- DYRK1B (dual specificity tyrosine phosphorylation regulated kinase 1B)
- DYSF (dysferlin)
- ELF5 (E74 like ETS transcription factor 5)
- EPHX2 (epoxide hydrolase 2)
- FOXC2 (forkhead box C2)
- GUF1 (GTP binding elongation factor GUF1)
- H2BC4 (H2B clustered histone 4)
- HMGA2 (high mobility group AT-hook 2)
- HSP90B1 (heat shock protein 90 beta family member 1)
- HSPG2 (heparan sulfate proteoglycan 2)
- HSPH1 (heat shock protein family H (Hsp110) member 1)
- IDS (iduronate 2-sulfatase)
- IGHM (immunoglobulin heavy constant mu)
- INKA2 (inka box actin regulator 2)
- ITGB4 (integrin subunit beta 4)
- ITPK1 (inositol-tetrakisphosphate 1-kinase)
- KRT12 (keratin 12)
- KRT18 (keratin 18)
- LAP3 (leucine aminopeptidase 3)
- LOC100507009
- MAP7D1 (MAP7 domain containing 1)
- MELK (maternal embryonic leucine zipper kinase)
- NFIB (nuclear factor I B)
- NHLRC2 (NHL repeat containing 2)
- NOX4 (NADPH oxidase 4)
- NPAS2 (neuronal PAS domain protein 2)
- NPHP4 (nephrocystin 4)
- NREP (neuronal regeneration related protein)
- NRXN2 (neurexin 2)
- NUDT21 (nudix hydrolase 21)
- PCLAF (PCNA clamp associated factor)
- PLCE1 (phospholipase C epsilon 1)
- POLR1HASP (POLR1H antisense, pseudogene)
- POU4F2 (POU class 4 homeobox 2)
- PTK2B (protein tyrosine kinase 2 beta)
- PTMA (prothymosin alpha)
- PTPN21 (protein tyrosine phosphatase non-receptor type 21)
- PTPRJ (protein tyrosine phosphatase receptor type J)
- SPAG7 (sperm associated antigen 7)
- SYTL2 (synaptotagmin like 2)
- TANK (TRAF family member associated NFKB activator)
- TMPRSS3 (transmembrane serine protease 3)
- TOX4 (TOX high mobility group box family member 4)
- UTP14A (UTP14A small subunit processome component)
- WDR7 (WD repeat domain 7)
- WFDC8 (WAP four-disulfide core domain 8)
- ZBTB24 (zinc finger and BTB domain containing 24)
- ZNF10 (zinc finger protein 10)
- ZNF586 (zinc finger protein 586)
- ZNF783 (zinc finger protein 783)
- ZNF839 (zinc finger protein 839)
- ZNF84 (zinc finger protein 84)
- ZNF93 (zinc finger protein 93)
- ZNHIT1 (zinc finger HIT-type containing 1)
- ZNHIT2 (zinc finger HIT-type containing 2)
- ZNHIT3 (zinc finger HIT-type containing 3)
- ZNHIT6 (zinc finger HIT-type containing 6)
- ZNRF4 (zinc and ring finger 4)
- ZP2 (zona pellucida glycoprotein 2)
- ZPBP (zona pellucida binding protein)
- ZRSR2 (zinc finger CCCH-type, RNA binding motif and serine/arginine rich 2)
- ZSCAN12 (zinc finger and SCAN domain containing 12)
- ZYX (zyxin)

Down-regulated or lower (64):
MEF2C, MYG1, CA12, ASF1A, ACKR4, SLC35F6, FCER2, BBS4, CST8, COG7, EDEM3, ADO, CLEC4A, ABCA2, CENPN, ASGR2, FAT4, TMED10, CCR6, CPS1-IT1, PSMD9, DNAH3, CYP3A43, SGCB, CD6,
CSGALNACT2, F2RL2, APPBP2, CYP2A7, DHRS9, ADA, DENR, CRB1, CEACAM5, ELK1, PGAP4, CYB5R4, GTF2I, GABBR2, CPS1, TNFSF13, DYNC2LI1, ARHGAP25, ETV1, ARL4D, AIF1, LYN, PSMB10, CALCB, CCDC93,
EVA1B, COL1A1, SMC4, ABCE1, IQGAP1, ANKRA2, POP4, FLAD1, COL4A5, PPARG, ARPC4, FAM174B, DBT, CCNA1
